Gene list: ASCC2
Organism: Homo sapiens
Source: Harmonizome dataset CM4AI KOLF21J CRISPRi Gene Perturbation Atlas
Set type: gene perturbation
Association: gene-gene perturbation associations by differential expression of gene A following perturbation of gene B
Measurement: gene expression by RNA-seq
activating signal cointegrator 1 complex subunit 2.  (NCBI Entrez Gene Database, 84164)

Increased expression (209):
SIX2, SDR9C7, IGFL3, CD14, ASPDH, IL22RA1, CAMP, AKR1C2, TEX13B, CD163, KNG1, XAF1, TMPRSS11F, FAM187B, UPK3B, ZACN, TNFRSF13B, SLC6A4, CDH5, MS4A4E, ROBO4, PCDHB6, UNC13C, F2, SPDYE11,
FAM216B, DIO3, TAS2R13, MPL, ITIH3, ABCA4, TMEM132C, ACVRL1, ARPP21, UPB1, GJB3, MSC, MFAP5, GFI1, ADGB, CACNG1, MS4A15, OR2AJ1, NR4A3, COXFA4L2, OR10H1, ST6GALNAC2, PROP1, RD3, PKD2L1,
OR52K2, FCMR, LY6H, CNTN6, GBP6, STING1, CIMIP2B, REELD1, C8orf90, LOC124903233, SERTM2, EZHIP, CFAP299, DIPK1C, H3-5, ABCB11, NPIPB8, LIX1, ZSWIM2, DAO, TNFRSF19, CLDN2, NKX2-6, PCDHA1, IL12RB1,
GRXCR1, LOC128125816, SCRT2, STARD6, CCR4, GJD2, PIWIL1, ZNF257, KLRF1, KLRF2, SLC9A3, PGC, TSSK4, GOLGA6D, CTLA4, EDN3, CFAP36, VWA7, CCL24, ENDOU, PPP1R14D, PMP2, KCNC2, OR3A3, TOPAZ1,
SLFN12L, DBX2, TBC1D26, LRTM2, CEBPE, CAMK2B, LCN1, DUOX2, CLEC4D, CTAGE9, MAB21L1, TRIM50, SPATA31E1, AQP6, SERPINA2, BCO1, KCNS2, KLHL1, CERKL, PTPN22, SUN5, ITGB2, CCDC185, NPY2R, NLRP11,
DUXA, PDK4, PITX3, LY6G6C, MMRN1, CD22, KRTAP13-4, WFDC11, HRG, DMRTB1, NLRP14, WNT2, NXF3, PADI1, DEFA6, B4GALNT2, TAGAP, CA5A, GCM2, TRIM7, SERPINB8, PPEF2, PPP1R27, TGM4, LAMB4,
ATP6V0D2, MAGEA12, CD36, SLC47A2, DBNDD1, UHRF1, UBE2D2, SHISA7, POLR2I, PPP1R17, RIMKLB, RAVER1, TRIM3, MTMR4, AMT, LDLRAD4, CYP2C19, PFKFB1, TERB1, SMIM41, OPRL1, CD101, SRRT, SIAH3, ITPR2,
CGREF1, TUBA3D, RAB4A, REX1BD, SLC24A1, LPIN1, MAPKAP1, SLC1A1, NOX3, NTS, BNC1, APOM, ACER3, MND1, GOLGA8A, TRIM39, ADD1, GABPB2, TSEN34, MXRA7, TTPA, DDX43, SNX2, TOMM5, DTNA,
ASAP3, SLC35B1, CHTOP, GNAI1, RASIP1, B3GALNT2, RIOX2, DVL1, OPN3

Decreased expression (95):
- ANKRD34A (ankyrin repeat domain 34A)
- ACKR3 (atypical chemokine receptor 3)
- TMIGD2 (transmembrane and immunoglobulin domain containing 2)
- LSG1 (large 60S subunit nuclear export GTPase 1)
- DYNAP (dynactin associated protein)
- STAB1 (stabilin 1)
- MROH5 (maestro heat like repeat family member 5 (gene/pseudogene))
- CSAG3 (CSAG family member 3)
- ARMC5 (armadillo repeat containing 5)
- PGA5 (pepsinogen A5)
- PGM5 (phosphoglucomutase 5)
- PRICKLE4 (prickle planar cell polarity protein 4)
- LURAP1L (leucine rich adaptor protein 1 like)
- SIX3 (SIX homeobox 3)
- GLIS1 (GLIS family zinc finger 1)
- NMUR2 (neuromedin U receptor 2)
- SLC22A25 (solute carrier family 22 member 25)
- MFAP4 (microfibril associated protein 4)
- RASAL3 (RAS protein activator like 3)
- ANKRD60 (ankyrin repeat domain 60)
- SYF2 (SYF2 pre-mRNA splicing factor)
- NKX6-2 (NK6 homeobox 2)
- CNR2 (cannabinoid receptor 2)
- CATSPERZ (catsper channel auxiliary subunit zeta)
- ATP5MGL (ATP synthase membrane subunit g like)
- GOLGA8K (golgin A8 family member K)
- PDZRN4 (PDZ domain containing ring finger 4)
- ZCCHC12 (zinc finger CCHC-type containing 12)
- CCDC9B (coiled-coil domain containing 9B)
- ZNF726 (zinc finger protein 726)
- MAB21L2 (mab-21 like 2)
- SERINC4 (serine incorporator 4)
- PRRT1B (proline rich transmembrane protein 1B)
- ITGAL (integrin subunit alpha L)
- OLFML1 (olfactomedin like 1)
- NUCKS1 (nuclear casein kinase and cyclin dependent kinase substrate 1)
- ANO2 (anoctamin 2)
- PSMD11 (proteasome 26S subunit, non-ATPase 11)
- HSP90B1 (heat shock protein 90 beta family member 1)
- MANSC4 (MANSC domain containing 4)
- LINC02798 (long independently transcribed non-coding RNA 2798)
- BACE2 (beta-secretase 2)
- EFHC2 (EF-hand domain containing 2)
- GPR137 (G protein-coupled receptor 137)
- NBPF26 (NBPF member 26)
- FREM2 (FRAS1 related extracellular matrix 2)
- PSAP (prosaposin)
- DIMT1 (DIM1 rRNA methyltransferase and ribosome maturation factor)
- TDRD12 (tudor domain containing 12)
- TUBB3 (tubulin beta 3 class III)
- TMEM17 (transmembrane protein 17)
- LTB4R (leukotriene B4 receptor)
- TMEM120B (transmembrane protein 120B)
- CYB561D2 (cytochrome b561 family member D2)
- CHRNA9 (cholinergic receptor nicotinic alpha 9 subunit)
- SPTBN4 (spectrin beta, non-erythrocytic 4)
- H3-3A (H3.3 histone A)
- PTOV1 (PTOV1 extended AT-hook containing adaptor protein)
- MOB3C (MOB kinase activator 3C)
- RLF (RLF zinc finger)
- PTMA (prothymosin alpha)
- SERPINH1 (serpin family H member 1)
- BDKRB2 (bradykinin receptor B2)
- PPM1F (protein phosphatase, Mg2+/Mn2+ dependent 1F)
- RBMS3 (RNA binding motif single stranded interacting protein 3)
- DARS1 (aspartyl-tRNA synthetase 1)
- HSP90AB1 (heat shock protein 90 alpha family class B member 1)
- KIF7 (kinesin family member 7)
- F11R (F11 receptor)
- SLCO1B1 (solute carrier organic anion transporter family member 1B1)
- LGALS7B (galectin 7B)
- CELF1 (CUGBP Elav-like family member 1)
- ADAMTS18 (ADAM metallopeptidase with thrombospondin type 1 motif 18)
- COPS7A (COP9 signalosome subunit 7A)
- APOE (apolipoprotein E)
- CCNL1 (cyclin L1)
- SUSD2 (sushi domain containing 2)
- PRAP1 (proline rich acidic protein 1)
- OSCAR (osteoclast associated Ig-like receptor)
- QSOX1 (quiescin sulfhydryl oxidase 1)
- RWDD4 (RWD domain containing 4)
- RNH1 (ribonuclease/angiogenin inhibitor 1)
- XBP1 (X-box binding protein 1)
- PRR11 (proline rich 11)
- RAB5A (RAB5A, member RAS oncogene family)
- ASCC2 (activating signal cointegrator 1 complex subunit 2)
- SOX30 (SRY-box transcription factor 30)
- DNAJB2 (DnaJ heat shock protein family (Hsp40) member B2)
- SQSTM1 (sequestosome 1)
- SKIC3 (SKI3 subunit of superkiller complex)
- NAA80 (N-alpha-acetyltransferase 80, NatH catalytic subunit)
- CHAC2 (ChaC glutathione specific gamma-glutamylcyclotransferase 2)
- GPR153 (G protein-coupled receptor 153)
- TOP6BL (TOP6B like initiator of meiotic double strand breaks)
- MSH3 (mutS homolog 3)
